Organism: Homo sapiens
Source: Harmonizome dataset Carcinogenome Chemical Perturbation Carcinogenicity Signatures
Set type: small molecule perturbation
Association: gene-small molecule perturbation associations by differential expression of gene following small molecule perturbation
Measurement: gene expression by L1000 assay

Increased expression (90):
- P4HTM (prolyl 4-hydroxylase, transmembrane)
- DDIT4 (DNA damage inducible transcript 4)
- EGR1 (early growth response 1)
- NFIL3 (nuclear factor, interleukin 3 regulated)
- TRIB3 (tribbles pseudokinase 3)
- PCK2 (phosphoenolpyruvate carboxykinase 2, mitochondrial)
- MYC (MYC proto-oncogene, bHLH transcription factor)
- IER3 (immediate early response 3)
- CIAO3 (cytosolic iron-sulfur assembly component 3)
- MAPKAPK2 (MAPK activated protein kinase 2)
- MINDY1 (MINDY lysine 48 deubiquitinase 1)
- HERC6 (HECT and RLD domain containing E3 ubiquitin protein ligase family member 6)
- H2BC12 (H2B clustered histone 12)
- SCRN1 (secernin 1)
- AMDHD2 (amidohydrolase domain containing 2)
- INPP4B (inositol polyphosphate-4-phosphatase type II B)
- EPHB2 (EPH receptor B2)
- BHLHE40 (basic helix-loop-helix family member e40)
- ZFP36 (ZFP36 zinc finger CCCH-type)
- SLC35A3 (solute carrier family 35 member A3)
- MAP7 (microtubule associated protein 7)
- AARS1 (alanyl-tRNA synthetase 1)
- CPSF4 (cleavage and polyadenylation specific factor 4)
- PLS1 (plastin 1)
- ICAM1 (intercellular adhesion molecule 1)
- SYNGAP1 (synaptic Ras GTPase activating protein 1)
- PNKP (polynucleotide kinase 3'-phosphatase)
- UBQLN2 (ubiquilin 2)
- PLSCR1 (phospholipid scramblase 1)
- BZW2 (basic leucine zipper and W2 domains 2)
- NT5DC2 (5'-nucleotidase domain containing 2)
- CLPX (caseinolytic mitochondrial matrix peptidase chaperone subunit X)
- PER1 (period circadian regulator 1)
- IL4R (interleukin 4 receptor)
- SSBP2 (single stranded DNA binding protein 2)
- KYAT3 (kynurenine aminotransferase 3)
- RALGDS (ral guanine nucleotide dissociation stimulator)
- CCP110 (centriolar coiled-coil protein 110)
- KRT86 (keratin 86)
- ASNS (asparagine synthetase (glutamine-hydrolyzing))
- NNT (nicotinamide nucleotide transhydrogenase)
- FOSL1 (FOS like 1, AP-1 transcription factor subunit)
- MEST (mesoderm specific transcript)
- CASC3 (CASC3 exon junction complex subunit)
- NARS1 (asparaginyl-tRNA synthetase 1)
- BAG3 (BAG cochaperone 3)
- TIAM1 (TIAM Rac1 associated GEF 1)
- GPR37 (G protein-coupled receptor 37)
- NUPR1 (nuclear protein 1, transcriptional regulator)
- NDUFV1 (NADH:ubiquinone oxidoreductase core subunit V1)
- TRIB1 (tribbles pseudokinase 1)
- HYOU1 (hypoxia up-regulated 1)
- RELB (RELB proto-oncogene, NF-kB subunit)
- DENND2B (DENN domain containing 2B)
- DENND4C (DENN domain containing 4C)
- DIPK1A (divergent protein kinase domain 1A)
- CHEK2 (checkpoint kinase 2)
- HERPUD1 (homocysteine inducible ER protein with ubiquitin like domain 1)
- DUSP8 (dual specificity phosphatase 8)
- PSMB8 (proteasome 20S subunit beta 8)
- CBX4 (chromobox 4)
- GDPD5 (glycerophosphodiester phosphodiesterase domain containing 5)
- MGAT4A (alpha-1,3-mannosyl-glycoprotein 4-beta-N-acetylglucosaminyltransferase A)
- COX6A2 (cytochrome c oxidase subunit 6A2)
- SORBS3 (sorbin and SH3 domain containing 3)
- POLD4 (DNA polymerase delta 4, accessory subunit)
- BNIP3 (BCL2 interacting protein 3)
- NR1D1 (nuclear receptor subfamily 1 group D member 1)
- CARS1 (cysteinyl-tRNA synthetase 1)
- IGF2R (insulin like growth factor 2 receptor)
- SPAG7 (sperm associated antigen 7)
- JADE2 (jade family PHD finger 2)
- SHB (SH2 domain containing adaptor protein B)
- DNM1L (dynamin 1L)
- RPS6KA1 (ribosomal protein S6 kinase A1)
- CUX1 (cut like homeobox 1)
- MAN2A1 (mannosidase alpha class 2A member 1)
- TFEB (transcription factor EB)
- NCSTN (nicastrin)
- NCKIPSD (NCK interacting protein with SH3 domain)
- MAP3K4 (mitogen-activated protein kinase kinase kinase 4)
- PTK7 (protein tyrosine kinase 7 (inactive))
- KLHL26 (kelch like family member 26)
- WDR70 (WD repeat domain 70)
- SNAI1 (snail family transcriptional repressor 1)
- PTK2 (protein tyrosine kinase 2)
- PHF2 (PHD finger protein 2)
- UFSP2 (UFM1 specific peptidase 2)
- CRYL1 (crystallin lambda 1)
- YME1L1 (YME1 like 1 ATPase)

Decreased expression (106):
- FASTKD5 (FASTK mitochondrial RNA regulator 5)
- IDH1 (isocitrate dehydrogenase (NADP(+)) 1)
- CASP7 (caspase 7)
- MAPK13 (mitogen-activated protein kinase 13)
- SCAND1 (SCAN domain containing 1)
- SMNDC1 (survival motor neuron domain containing 1)
- CCNB2 (cyclin B2)
- PSRC1 (proline and serine rich coiled-coil 1)
- CCDC86 (coiled-coil domain containing 86)
- ZMIZ1 (zinc finger MIZ-type containing 1)
- CAB39 (calcium binding protein 39)
- TOMM34 (translocase of outer mitochondrial membrane 34)
- BPHL (biphenyl hydrolase like)
- THAP11 (THAP domain containing 11)
- SLC35F2 (solute carrier family 35 member F2)
- PSMG1 (proteasome assembly chaperone 1)
- IARS2 (isoleucyl-tRNA synthetase 2, mitochondrial)
- FDFT1 (farnesyl-diphosphate farnesyltransferase 1)
- LSM5 (LSM5 homolog, U6 small nuclear RNA and mRNA degradation associated)
- DNMT3A (DNA methyltransferase 3 alpha)
- CCNH (cyclin H)
- PLK1 (polo like kinase 1)
- RXYLT1 (ribitol xylosyltransferase 1)
- TCEAL4 (transcription elongation factor A like 4)
- GLOD4 (glyoxalase domain containing 4)
- EIF5 (eukaryotic translation initiation factor 5)
- NVL (nuclear VCP like)
- NUP93 (nucleoporin 93)
- TIMM10 (translocase of inner mitochondrial membrane 10)
- SDHB (succinate dehydrogenase complex iron sulfur subunit B)
- SOAT2 (sterol O-acyltransferase 2)
- AGL (amylo-alpha-1,6-glucosidase and 4-alpha-glucanotransferase)
- CRYZ (crystallin zeta)
- PRCP (prolylcarboxypeptidase)
- YTHDF1 (YTH N6-methyladenosine RNA binding protein F1)
- TROAP (trophinin associated protein)
- E2F3 (E2F transcription factor 3)
- ELAC2 (elaC ribonuclease Z 2)
- AZGP1 (alpha-2-glycoprotein 1, zinc-binding)
- TBC1D31 (TBC1 domain family member 31)
- TXLNA (taxilin alpha)
- ASAH1 (N-acylsphingosine amidohydrolase 1)
- FAIM (Fas apoptotic inhibitory molecule)
- LSM6 (LSM6 homolog, U6 small nuclear RNA and mRNA degradation associated)
- HSD17B11 (hydroxysteroid 17-beta dehydrogenase 11)
- HNRNPA2B1 (heterogeneous nuclear ribonucleoprotein A2/B1)
- MOK (MOK protein kinase)
- PLEKHA8 (pleckstrin homology domain containing A8)
- LBHD1 (LBH domain containing 1)
- KHDC4 (KH domain containing 4, pre-mRNA splicing factor)
- RGS19 (regulator of G protein signaling 19)
- PCMT1 (protein-L-isoaspartate (D-aspartate) O-methyltransferase)
- RIOX1 (ribosomal oxygenase 1)
- MAT2A (methionine adenosyltransferase 2A)
- RPS27L (ribosomal protein S27 like)
- TXNRD1 (thioredoxin reductase 1)
- TCTN1 (tectonic family member 1)
- TBPL1 (TATA-box binding protein like 1)
- PEX11A (peroxisomal biogenesis factor 11 alpha)
- TM9SF2 (transmembrane 9 superfamily member 2)
- ACAA1 (acetyl-CoA acyltransferase 1)
- RUVBL1 (RuvB like AAA ATPase 1)
- UGDH (UDP-glucose 6-dehydrogenase)
- DYNLT3 (dynein light chain Tctex-type 3)
- XPNPEP1 (X-prolyl aminopeptidase 1)
- NOP56 (NOP56 ribonucleoprotein)
- PSME1 (proteasome activator subunit 1)
- DDB2 (damage specific DNA binding protein 2)
- CDC20 (cell division cycle 20)
- HEBP1 (heme binding protein 1)
- SLIRP (SRA stem-loop interacting RNA binding protein)
- HJURP (Holliday junction recognition protein)
- SS18L2 (SS18 like 2)
- PAK1IP1 (PAK1 interacting protein 1)
- ANXA7 (annexin A7)
- POLR2I (RNA polymerase II subunit I)
- S100A4 (S100 calcium binding protein A4)
- CDCA3 (cell division cycle associated 3)
- WDCP (WD repeat and coiled coil containing)
- SORD (sorbitol dehydrogenase)
- PCTP (phosphatidylcholine transfer protein)
- NUP85 (nucleoporin 85)
- IFRD2 (interferon related developmental regulator 2)
- EBNA1BP2 (EBNA1 binding protein 2)
- PNPLA3 (patatin like domain 3, 1-acylglycerol-3-phosphate O-acyltransferase)
- NSG1 (neuronal vesicle trafficking associated 1)
- G3BP1 (G3BP stress granule assembly factor 1)
- CCNF (cyclin F)
- TFCP2 (transcription factor CP2)
- ZNF586 (zinc finger protein 586)
- KEAP1 (kelch like ECH associated protein 1)
- REXO5 (RNA exonuclease 5)
- RNASE7 (ribonuclease A family member 7)
- ISOC1 (isochorismatase domain containing 1)
- MKKS (MKKS centrosomal shuttling protein)
- CRYGD (crystallin gamma D)
- CAVIN3 (caveolae associated protein 3)
- ETFB (electron transfer flavoprotein subunit beta)
- ATP6V0B (ATPase H+ transporting V0 subunit b)
- TIMM50 (translocase of inner mitochondrial membrane 50)
- SRMS (src-related kinase lacking C-terminal regulatory tyrosine and N-terminal myristylation sites)
- CTSL (cathepsin L)
- PPP2R3C (protein phosphatase 2 regulatory subunit B''gamma)
- RLN1 (relaxin 1)
- TOE1 (target of EGR1, exonuclease)
- S100A13 (S100 calcium binding protein A13)

Gene list: CRCGN014_HEPG2_3H:O03
tricresyl phosphate 40.0 um perturbation at 3 h in HEPG2 (Carcinogenome)
